Organism: Homo sapiens
Source: Enrichr library Sciplex Drug Perturbation Signatures 2025
Set type: genes differentially expressed after treatment with a drug or compound
Resource: https://jaspar.elixir.no/

Up-regulated or higher (499):
SPTBN1, GDE1, AURKB, MRPL3, CPLX2, MGME1, SCD, CLTC, DUSP4, NUCKS1, CLPX, RTN4RL2, TPM3, HSPA4, POLR2A, MPZL1, PIGF, GNPDA1, ETS2, COPA, DYNC2H1, SOX9, HDGF, MTREX, RTN3,
PAPOLA, DENND1A, PYGB, ZNF462, TKT, PALB2, BOP1, CPEB2, MYOF, HIF1A, GPC1, SCAP, MRPS18B, MSI2, WNT7B, VWA8, CCDC138, GAPVD1, COX8A, CENPF, PRC1, SEC62, PCCB, NOP2, CEP290,
CYP24A1, PRKDC, TM4SF1, SLC16A1, MDN1, SLC1A5, NUP155, INTS10, TUFM, PRTG, RARRES1, LYPLA1, PKM, HNRNPD, ATL2, WDR1, COQ10B, UBA1, GRB2, HSPA8, SHARPIN, PSMD8, PA2G4, AP5M1, KLF7,
TTC7A, BOD1L1, UBR5, NAMPT, SEC14L1, SPATA17, ITGAV, PAFAH1B2, ARL4C, DCP2, ASTN2, TMEM209, POLR1A, SHB, AFG3L2, ATRAID, EDN1, KHDRBS1, FHIT, CCT2, FGFR1, VEZF1, SMARCC2, RPL4, PLAUR,
TOP2A, HIPK3, ARFGEF3, LGALS3BP, POLR1D, CALM2, PDXK, UCHL1, ZBTB44, CSNK2A2, ZNFX1, MYO10, KRT7, TPM4, MICAL3, BICD1, TASOR2, EPRS1, PRAG1, HSPD1, MGST1, ITPA, NT5E, ERC2, NQO2,
PRPF40A, DMXL2, MYL6, COX4I1, RPL15, CMSS1, PTER, CTNNB1, IFT38, CHMP2A, AKR1C3, DGKD, ENO1, STIP1, RPLP2, POMP, CADM2, WNK1, SSR1, LDHB, RPL14, AQR, FAM13A, HNRNPU, TASP1,
ACTR2, SLC39A6, SET, MAPK6, UBC, ZMAT4, RPL23A, PNPT1, CST3, KIF14, HSPH1, HSP90AA1, RUFY1, HMGCS1, FAM91A1, GALNT15, RRP36, TALDO1, HSP90AB1, BDNF, GALK2, WDR35, SMG1, ARSL, RAB33B,
CANX, CINP, TGFBI, PDZD8, PDLIM5, ATP1A4, TM4SF4, VDAC2, TMED4, ACLY, CLNS1A, SLC19A1, PHGDH, SRC, FLNA, RPSA, RPS10, RC3H1, KPNB1, ARID4B, MYO1B, LAPTM4B, HSP90B1, SIGMAR1, RPL18A,
GLS2, SERPINA2, GPC6, PCDH9, EXOC5, CPSF3, UACA, ANXA1, RPL39, HNRNPF, TSPAN3, TOB1, RPL3, MGST3, ABCC1, BRI3BP, KRT8, LRIF1, RNF43, ZFR, PSMA1, FARSB, CLTA, NCOA3, RDH10,
RPL7A, USP36, PCM1, ANKRD17, MORC4, ENC1, DSTN, CXCL5, TUBA1C, VPS53, ANXA2, CCND1, FBL, MRPS23, NDUFS8, WASHC4, PPP4R1, SLC38A10, NEDD9, UBE2Z, CCNB1, APTX, GART, HEATR1, RAN,
MRPL19, DEK, KATNIP, CDC50A, ZBTB7A, AFG2A, NAA50, SIN3A, PPIB, RNF103-CHMP3, PLEKHB2, TSKU, RPS3A, RASSF9, ACOT7, HDAC4, DIS3L2, STRBP, CCT3, CNOT10, EIF2S1, NIPBL, CNOT11, FDXR, RSL1D1,
EIF4G2, EIF5B, NRP1, AHSA1, TAX1BP1, GLG1, DCBLD2, RUVBL2, HSPA1A, TSR1, ACTN1, ECPAS, SOD2, AKAP12, ASPM, BCL2L1, HNRNPUL2, NFAT5, CAVIN1, DNAJC5, PHF20, WWTR1, ACYP2, YWHAG, SETD1B,
ITGB1, CHD4, NUDT5, RNF168, PRKD2, NECTIN3, XRCC5, UTRN, EIF2S3, YARS2, ID1, S100A6, SLC7A11, MARCKS, TFRC, ABHD2, TBC1D15, RPS19, LRP5, EIF3I, RBM14-RBM4, MYEOV, TNS3, AKR1C1, MKI67,
RPS5, YWHAB, MTHFD1L, DSG2, VCL, STX16, PSMF1, STYXL1, ATP1B1, XPNPEP3, TLN1, IFNGR1, CCT4, CASC3, BRD4, ZFP36L1, RHPN2, AKR1B10, SERPINE1, GTF3C1, DIS3L, GPRC5A, TGFBR2, NACC2, MTPN,
PPP3CA, R3HCC1L, ALDH3A2, JAG1, CTSB, RPL37, RSL24D1, WRN, PFKP, USP53, HSPB1, MRTFA, SUCLA2, SOX4, RPS3, TNS4, DSPP, NRCAM, PDCD6IP, TRAM1, TPR, NOLC1, RNF10, KPNA2, VPS28,
BRMS1L, ARL6IP6, POM121C, NCOA7, TNRC18, PRRC2B, RRM1, GATAD1, DDB1, GCNT2, UBE2G2, CNIH1, SRSF7, NUDCD1, PIP4K2A, IER5L, AREG, AKR1B1, CALM1, GPATCH2L, TAF1, GOLGA2, INPP4B, TTC19, RICTOR,
LCLAT1, SLC35D4, KPNA4, KRT18, NEDD8, OXSR1, IMMP2L, MSRB3, XPO1, VPS13C, BORCS5, NQO1, DDX1, NACA, EIF3A, RPS2, PTPRM, BPNT2, HNRNPK, ABTB3, ABLIM1, SLC27A2, EXOC6B, AKR1C2, GSPT1,
PTPRG, TUT7, FBXO11, PCBP2, SMAD3, CBX5, MPG, SNRNP70, CCT6A, IKBIP, DUSP5, S100A10, MTDH, HECTD1, FAT1, MCCC2, FASTKD4, MRPS35, IGFBP4, KTN1, ACTN4, KIF5B, PIBF1, COPB1, RRP12,
CEMIP2, CAP1, MRPS34, CSNK1G1, MTCL1, CHCHD3, NARS1, GCLM, RPS8, RFX7, NTRK3, SPINT2, PACSIN2, TRIM16, SAV1, NOL11, ZNF425, TAF1D, URB1, EREG, SLC7A5, RXYLT1, SAFB, RPS15A, RPL27A,
GOLGB1, PRRC2C, SRSF3, SLC25A3, SEPTIN9, TLE1, PHF3, AIMP1, MALT1, AUP1, DYNC1LI2, RPL29, KYNU, CMIP, MAP3K8, NR3C1, SLC22A3, PMPCA, MUSK, SBNO1, TFPI2, PHPT1, NUP88, ATP5F1B

Down-regulated or lower (500):
KIF1B, EIF4G3, PTPRK, MDM2, ANKRD27, NFATC2IP, ABL2, PUS7, PTBP1, PIAS1, KLHDC10, ARID4A, DAPK1, LRBA, HIP1, ALDH1A1, COL4A3, UBE2H, R3HDM1, USP9X, DIP2B, WDFY3, VPS35L, AHI1, IQGAP2,
PELI1, AKAP13, IGSF1, DPYD, HPGD, ELF3, TGOLN2, HOOK3, PPARG, CACNA2D1, KIF11, SFXN5, CDK13, CAPNS1, NCOA2, RPL35, TAOK1, UBE2R2, CEP112, ABCC4, GMDS, MEIS2, HM13, SAMD8, SPTAN1,
OSBPL9, WWOX, RDX, MBTD1, CLU, ABCC3, HDAC8, PRKAR2A, LRP8, LGR4, AHCYL2, EPB41, TMOD3, PDE7A, DPM1, NTN4, LGALS12, MAP3K2, RBM47, BMPR1B, AGTPBP1, HIBADH, SCAF11, ITSN2, MYO5C,
TRERF1, EPB41L1, BRIP1, PICALM, RPRD2, GEN1, UBR1, PGRMC1, MYO9A, PTPN3, OSBPL8, RNF213, RORA, QRICH1, PARD3, CEP152, THRB, IRF2BPL, UBE2K, BCAR3, FAM222B, CCNY, ADD3, APBB2, CARHSP1,
TBC1D8, DOCK4, PPP3CB, FN1, FNDC3B, RBMS2, ALDH3A1, NLN, ASH1L, CSGALNACT1, CUX1, SLC35D2, RERE, ARID1B, TBL1XR1, CACNA1D, MBD5, SPRED1, URI1, PON2, PACS1, KAT6B, CNTN1, TM4SF20, TAF15,
AKT3, CFH, PIR, TAOK3, DENND5B, CFDP1, PDE4B, ITGA3, TMTC2, CLPTM1, SVIL, WWC2, ZFAND6, HNRNPLL, SSH2, PRKCSH, GSK3B, IGF2BP2, RPS11, WSB1, PTGES2, MAP3K20, ZMYND8, NF1, FOXP1,
SRSF4, MYDGF, TRA2A, EIF1, BLTP3B, CSDE1, PCNX4, FMNL2, CNNM2, DNMBP, SUPT6H, CTDSPL, DSCAML1, DNM1, PHLPP1, CASK, STX8, RIN2, BAIAP2L1, RNF149, H3-3B, BDP1, PLEKHH2, FAF2, RIC8B,
MLLT10, UBE2B, UNC13A, FILIP1, MACROD2, RNF38, DPP8, CHD9, PBX3, CYP4F3, RHOBTB1, AGAP1, PALLD, SYNE2, GIT2, NCOA1, CPNE4, PATJ, MAML3, SESTD1, NBEA, ROBO1, AGR2, CCNI, NINL,
LDLR, XRRA1, IGFBP3, CDK19, GOLGA4, SP100, FBXL17, PIGU, ATP1B3, TRIO, CRTC3, EML4, NGLY1, TMEM245, PREPL, MED13L, KIF18B, KIF13B, ERBIN, EFNA5, GOLM1, CNTNAP3B, CREB3L2, ASAP1, SHLD1,
IL1R1, ACER3, SH3D19, VCP, N4BP2L2, ARHGEF12, ABCD3, CERT1, OSBPL3, DENND4A, GTF2I, HERC1, SLC25A43, NME7, BCAS3, IL6ST, PPP4R3B, ARB2A, IGF2BP3, TPST1, CALCOCO2, NEK9, ARHGEF28, RPN1, RPL18,
FRMD3, SUMF1, BAZ2B, OPHN1, CLDN2, ST6GAL2, AVL9, NUCB1, SLC39A11, GBE1, STAT3, UBE2G1, MTA3, RASAL2, PLD5, CLIP2, SCAI, ARHGAP17, BICC1, DCP1A, NAP1L4, GPD2, ADAM17, NFIA, NR4A1,
DDB2, NUMB, MTCL2, DLG1, DCAKD, ESYT2, CPNE8, PM20D1, NUP160, GAPDH, PTK2, PHLDB2, CTNNA1, TBCK, FAM107B, AHNAK, TBCA, SETD2, HSD17B14, ABCA3, GFPT1, CTSL, GPCPD1, ENOSF1, SPNS1,
MCU, MAP4, HNF1A, WDR41, ETFA, CCNYL1, ATXN7L1, HNF4G, TENT2, STXBP5, CDC25C, EXOC6, AATF, STIM1, EEA1, SPPL3, MAP7, KIAA0319, CHORDC1, PPP6R2, SBF2, TOM1L2, RAB10, C5, NT5C2,
USP32, NPLOC4, CDKAL1, CYTH3, ETV6, PRKCA, ATP2A2, TNRC6B, CD63, MICU1, RABGAP1L, IREB2, JMJD1C, MED13, KIF13A, NUMBL, SEC23A, PPP1R9A, LCOR, OSBPL10, RSBN1L, AAK1, ARL15, EMSY, SMG6,
MAVS, EHBP1, UEVLD, UBR4, ARHGAP26, SEMA4B, TTC28, VMP1, CLASP1, LRP10, PLEKHA5, ARMH3, SRGAP1, ATE1, YEATS2, UBASH3B, TNRC6A, SH3KBP1, TCF12, CD320, MSRA, CD46, CAMK1D, RSRC1, FTO,
CTSD, ELF2, TFDP2, TCF7L2, NEDD4L, SMURF1, PRDX1, AKAP10, AOPEP, VPS8, GPX2, MAP2K4, SLC12A2, ROCK2, MUC5AC, PLCB1, PHKB, MPP3, PUM2, SQSTM1, PPP1R12A, COP1, CLIP1, CNKSR3, GTF2IRD1,
SUPT3H, NFE2L2, SPPL2A, ERC1, RABEP1, CAMK2D, NOVA1, INO80, RNF145, KIFC3, API5, NCOR1, PRKD1, ZFHX3, NSMCE2, SLC45A4, SREBF2, SYT1, SEPTIN6, PHACTR4, NBEAL1, SMIM14, REV3L, CNOT1, NFE2L1,
ADCY9, UGDH, AHNAK2, ZNF609, SMYD3, BPTF, TACC1, PPP2R5C, RPS18, KMT2C, PPP1R12B, IGF1R, SCMH1, RAPGEF1, NFIB, LRMDA, SIPA1L1, SPATS2, TMEM117, FCHSD2, DHDDS, PLEC, ATP8B1, FTL, LPP,
CAMKMT, PRPF8, AK1, TRAPPC9, PTGR1, CP, PDE8A, DCAF6, PMEPA1, DNMT3A, FAM177A1, H4C3, OPA3, FAM135A, DENND1B, RB1, METTL16, PDE10A, TNPO1, ADIPOR2, RPS27, ZBTB20, GRAMD1B, EBF1, BIRC6,
THSD4, NOP58, FOXK1, NRG1, TP53, EXT1, ABCC2, RAB11FIP3, PDE3A, TONSL, BLVRB, SPATS2L, JUP, DNAAF9, FGD4, RALGAPA1, DOCK5, FBXL20, UTY, SIPA1L3, AMBRA1, RBFOX3, UNC13B, KANSL1, PUM1

Gene list: A549 FLAVOPIRIDOL HCL 10NM 24H
